# CPC009 PC3 24H-BRD-K01834163-10.0

Organism: Homo sapiens
Source: Enrichr library LINCS L1000 Chem Pert
Set type: genes differentially expressed after treatment with a drug or compound
Resource: https://clue.io/

Up-regulated or higher (20):
AKT1 UGCG CDKN2D PLXNA1 SGF29 ANKRA2 SMC1A CAPZA2 BNC2 APMAP TAFAZZIN ERG LMO4 ALDOB GNL3L HEBP1 BBS4 PMM2 PTK2B PPP1R14B

Down-regulated or lower (35):
- ADAMTS7 (ADAM metallopeptidase with thrombospondin type 1 motif 7)
- AKR1C1 (aldo-keto reductase family 1 member C1)
- ALDH7A1 (aldehyde dehydrogenase 7 family member A1)
- ALDH9A1 (aldehyde dehydrogenase 9 family member A1)
- ALDOA (aldolase, fructose-bisphosphate A)
- ARHGAP25 (Rho GTPase activating protein 25)
- ATRX (ATRX chromatin remodeler)
- AURKA (aurora kinase A)
- BABAM2 (BRISC and BRCA1 A complex member 2)
- BHLHE40 (basic helix-loop-helix family member e40)
- CALU (calumenin)
- CAMSAP1 (calmodulin regulated spectrin associated protein 1)
- CAPNS1 (calpain small subunit 1)
- CAPRIN1 (cell cycle associated protein 1)
- CASP10 (caspase 10)
- CLEC1B (C-type lectin domain family 1 member B)
- CREBBP (CREB binding lysine acetyltransferase)
- CREBZF (CREB/ATF bZIP transcription factor)
- DDX3X (DEAD-box helicase 3 X-linked)
- DHX9 (DExH-box helicase 9)
- DNMBP (dynamin binding protein)
- DUSP3 (dual specificity phosphatase 3)
- EPB41L1 (erythrocyte membrane protein band 4.1 like 1)
- GABBR1 (gamma-aminobutyric acid type B receptor subunit 1)
- GPR161 (G protein-coupled receptor 161)
- IL22RA1 (interleukin 22 receptor subunit alpha 1)
- LSR (lipolysis stimulated lipoprotein receptor)
- MAPKAPK2 (MAPK activated protein kinase 2)
- NPY (neuropeptide Y)
- NRP1 (neuropilin 1)
- PPP1CA (protein phosphatase 1 catalytic subunit alpha)
- RAB27A (RAB27A, member RAS oncogene family)
- RECK (reversion inducing cysteine rich protein with kazal motifs)
- RUVBL1 (RuvB like AAA ATPase 1)
- TRIM2 (tripartite motif containing 2)
